Bimiralisib_NCI-H460
Homo sapiens, Harmonizome dataset Tahoe Therapeutics Tahoe 100M Perturbation Atlas

Bimiralisib perturbation in NCI-H460 cell line (Tahoe Therapeutics)

Set type: drug perturbation
Association: gene-drug perturbation associations by differential expression of gene following drug perturbation
Measurement: gene expression by RNA-seq

Increased expression (100):
- COL5A2 (collagen type V alpha 2 chain)
- COL8A1 (collagen type VIII alpha 1 chain)
- RPS6 (ribosomal protein S6)
- AGTPBP1 (ATP/GTP binding carboxypeptidase 1)
- HERC4 (HECT and RLD domain containing E3 ubiquitin protein ligase 4)
- PM20D1 (peptidase M20 domain containing 1)
- KYNU (kynureninase)
- DST (dystonin)
- PDLIM5 (PDZ and LIM domain 5)
- RPS12 (ribosomal protein S12)
- RPS8 (ribosomal protein S8)
- PLEKHA5 (pleckstrin homology domain containing A5)
- RPL37A (ribosomal protein L37a)
- RPS23 (ribosomal protein S23)
- P3H2 (prolyl 3-hydroxylase 2)
- MAP7 (microtubule associated protein 7)
- SAMD4A (sterile alpha motif domain containing 4A)
- EXT1 (exostosin glycosyltransferase 1)
- GBE1 (1,4-alpha-glucan branching enzyme 1)
- LGALS3 (galectin 3)
- RPS3 (ribosomal protein S3)
- ATP2B1 (ATPase plasma membrane Ca2+ transporting 1)
- NTN4 (netrin 4)
- VIM (vimentin)
- RPS2 (ribosomal protein S2)
- XYLT1 (xylosyltransferase 1)
- NFX1 (nuclear transcription factor, X-box binding 1)
- CLU (clusterin)
- RPS17 (ribosomal protein S17)
- ASTN2 (astrotactin 2)
- ZEB2 (zinc finger E-box binding homeobox 2)
- RPL31 (ribosomal protein L31)
- RACK1 (receptor for activated C kinase 1)
- FLRT2 (fibronectin leucine rich transmembrane protein 2)
- RPS27 (ribosomal protein S27)
- RPL21 (ribosomal protein L21)
- PDE3A (phosphodiesterase 3A)
- BASP1 (brain abundant membrane attached signal protein 1)
- PCDH15 (protocadherin related 15)
- PTEN (phosphatase and tensin homolog)
- RPS25 (ribosomal protein S25)
- SMAD2 (SMAD family member 2)
- FTL (ferritin light chain)
- PCBP2 (poly(rC) binding protein 2)
- RPL26 (ribosomal protein L26)
- RPL7A (ribosomal protein L7a)
- HSP90AB1 (heat shock protein 90 alpha family class B member 1)
- BNIP3 (BCL2 interacting protein 3)
- LSAMP (limbic system associated membrane protein)
- PALLD (palladin, cytoskeletal associated protein)
- SQSTM1 (sequestosome 1)
- ATXN1 (ataxin 1)
- RPS19 (ribosomal protein S19)
- RPL5 (ribosomal protein L5)
- ARIH1 (ariadne RBR E3 ubiquitin protein ligase 1)
- RPL9 (ribosomal protein L9)
- MYPN (myopalladin)
- ZSWIM6 (zinc finger SWIM-type containing 6)
- MGST1 (microsomal glutathione S-transferase 1)
- OLFML2A (olfactomedin like 2A)
- ERC1 (ELKS/RAB6-interacting/CAST family member 1)
- RPLP2 (ribosomal protein lateral stalk subunit P2)
- CHL1 (cell adhesion molecule L1 like)
- ANK3 (ankyrin 3)
- CTIF (cap binding complex dependent translation initiation factor)
- RPL36 (ribosomal protein L36)
- PDE1A (phosphodiesterase 1A)
- HSP90AA1 (heat shock protein 90 alpha family class A member 1)
- RPS13 (ribosomal protein S13)
- SMOC1 (SPARC related modular calcium binding 1)
- CHSY3 (chondroitin sulfate synthase 3)
- ANTXR1 (ANTXR cell adhesion molecule 1)
- RPS14 (ribosomal protein S14)
- RPS29 (ribosomal protein S29)
- PDE4D (phosphodiesterase 4D)
- OXSR1 (oxidative stress responsive kinase 1)
- RPL12 (ribosomal protein L12)
- RPL36A (ribosomal protein L36a)
- NEK7 (NIMA related kinase 7)
- MFSD12 (major facilitator superfamily domain containing 12)
- RHOA (ras homolog family member A)
- CREB3L2 (cAMP responsive element binding protein 3 like 2)
- NR3C1 (nuclear receptor subfamily 3 group C member 1)
- IL6 (interleukin 6)
- SNCA (synuclein alpha)
- CLIP1 (CAP-Gly domain containing linker protein 1)
- CUX1 (cut like homeobox 1)
- TXNIP (thioredoxin interacting protein)
- CTNNA1 (catenin alpha 1)
- RPL11 (ribosomal protein L11)
- INTS6 (integrator complex subunit 6)
- IFIT2 (interferon induced protein with tetratricopeptide repeats 2)
- GLCCI1 (glucocorticoid induced 1)
- LRRFIP1 (LRR binding FLII interacting protein 1)
- DGKD (diacylglycerol kinase delta)
- SRRM2 (serine/arginine repetitive matrix 2)
- ABLIM1 (actin binding LIM protein 1)
- GOLGB1 (golgin B1)
- RPS11 (ribosomal protein S11)
- RPS7 (ribosomal protein S7)

Decreased expression (100):
- EFNA5 (ephrin A5)
- FN1 (fibronectin 1)
- NAMPT (nicotinamide phosphoribosyltransferase)
- NRCAM (neuronal cell adhesion molecule)
- TFPI2 (tissue factor pathway inhibitor 2)
- NPAS2 (neuronal PAS domain protein 2)
- CXCL8 (C-X-C motif chemokine ligand 8)
- SEMA3A (semaphorin 3A)
- TMSB10 (thymosin beta 10)
- ADAMTS6 (ADAM metallopeptidase with thrombospondin type 1 motif 6)
- CDH11 (cadherin 11)
- PCBP3 (poly(rC) binding protein 3)
- GDA (guanine deaminase)
- HSPA5 (heat shock protein family A (Hsp70) member 5)
- GRAMD1B (GRAM domain containing 1B)
- PSD3 (pleckstrin and Sec7 domain containing 3)
- SPOCK1 (SPARC (osteonectin), cwcv and kazal like domains proteoglycan 1)
- TM4SF1 (transmembrane 4 L six family member 1)
- PTPN12 (protein tyrosine phosphatase non-receptor type 12)
- ASPH (aspartate beta-hydroxylase)
- PTMA (prothymosin alpha)
- AGAP1 (ArfGAP with GTPase domain, ankyrin repeat and PH domain 1)
- TXNRD1 (thioredoxin reductase 1)
- PITPNC1 (phosphatidylinositol transfer protein cytoplasmic 1)
- EPB41L3 (erythrocyte membrane protein band 4.1 like 3)
- RGS2 (regulator of G protein signaling 2)
- DOCK4 (dedicator of cytokinesis 4)
- STC1 (stanniocalcin 1)
- PYGL (glycogen phosphorylase L)
- CDH13 (cadherin 13)
- MAML3 (mastermind like transcriptional coactivator 3)
- OGA (O-GlcNAcase)
- RTN1 (reticulon 1)
- SRGN (serglycin)
- SERPINE2 (serpin family E member 2)
- EIF4A1 (eukaryotic translation initiation factor 4A1)
- HNRNPA2B1 (heterogeneous nuclear ribonucleoprotein A2/B1)
- PJA2 (praja ring finger ubiquitin ligase 2)
- NCOA7 (nuclear receptor coactivator 7)
- BMERB1 (bMERB domain containing 1)
- PTGR1 (prostaglandin reductase 1)
- SCD (stearoyl-CoA desaturase)
- DYNC1H1 (dynein cytoplasmic 1 heavy chain 1)
- MCL1 (MCL1 apoptosis regulator, BCL2 family member)
- PGK1 (phosphoglycerate kinase 1)
- HSP90B1 (heat shock protein 90 beta family member 1)
- ZC3HAV1 (zinc finger CCCH-type containing, antiviral 1)
- NUCKS1 (nuclear casein kinase and cyclin dependent kinase substrate 1)
- NALF1 (NALCN channel auxiliary factor 1)
- RTN4 (reticulon 4)
- CTSL (cathepsin L)
- SLC25A37 (solute carrier family 25 member 37)
- KDM3A (lysine demethylase 3A)
- LMAN1 (lectin, mannose binding 1)
- DCBLD2 (discoidin, CUB and LCCL domain containing 2)
- CNOT2 (CCR4-NOT transcription complex subunit 2)
- KPNB1 (karyopherin subunit beta 1)
- TMSB4X (thymosin beta 4 X-linked)
- GNAS (GNAS complex locus)
- SLC7A2 (solute carrier family 7 member 2)
- ZMYND8 (zinc finger MYND-type containing 8)
- BRWD3 (bromodomain and WD repeat domain containing 3)
- ELL2 (elongation factor for RNA polymerase II 2)
- SLC2A3 (solute carrier family 2 member 3)
- GLIS3 (GLIS family zinc finger 3)
- CD55 (CD55 molecule (Cromer blood group))
- IER3 (immediate early response 3)
- LOC112694756 (uncharaterized LOC112694756)
- MT2A (metallothionein 2A)
- PDGFA (platelet derived growth factor subunit A)
- CANX (calnexin)
- MGAT5 (alpha-1,6-mannosylglycoprotein 6-beta-N-acetylglucosaminyltransferase)
- TBC1D8 (TBC1 domain family member 8)
- OSMR (oncostatin M receptor)
- ITGB1 (integrin subunit beta 1)
- COL4A5 (collagen type IV alpha 5 chain)
- POLR2A (RNA polymerase II subunit A)
- BZW1 (basic leucine zipper and W2 domains 1)
- WDFY2 (WD repeat and FYVE domain containing 2)
- IGFBP3 (insulin like growth factor binding protein 3)
- CUL4B (cullin 4B)
- BLTP2 (bridge-like lipid transfer protein family member 2)
- VDAC1 (voltage dependent anion channel 1)
- RPLP1 (ribosomal protein lateral stalk subunit P1)
- HNRNPH1 (heterogeneous nuclear ribonucleoprotein H1)
- TNPO1 (transportin 1)
- CDK17 (cyclin dependent kinase 17)
- NT5E (5'-nucleotidase ecto)
- CCDC68 (coiled-coil domain containing 68)
- CXCL1 (C-X-C motif chemokine ligand 1)
- SEPTIN10 (septin 10)
- SLC25A36 (solute carrier family 25 member 36)
- MAP3K20 (mitogen-activated protein kinase kinase kinase 20)
- TAF1D (TATA-box binding protein associated factor, RNA polymerase I subunit D)
- RPH3AL (rabphilin 3A like (without C2 domains))
- HIF1A (hypoxia inducible factor 1 subunit alpha)
- MATR3 (matrin 3)
- RPL35A (ribosomal protein L35a)
- SLC25A5 (solute carrier family 25 member 5)
- WDR45B (WD repeat domain 45B)
